Volasertib_A-172
Homo sapiens, Harmonizome dataset Tahoe Therapeutics Tahoe 100M Perturbation Atlas

Volasertib perturbation in A-172 cell line (Tahoe Therapeutics)

Set type: drug perturbation
Association: gene-drug perturbation associations by differential expression of gene following drug perturbation
Measurement: gene expression by RNA-seq

Increased expression (100):
KCNMA1, TRIO, PALM2AKAP2, HDAC9, GBE1, HSP90AB1, DCBLD2, NAV2, RHOBTB3, ABCA1, HIVEP2, ABL2, FNDC3B, MDM2, FNIP1, DST, RUNX1, FBXL7, PBX3, ZEB1, ELL2, PRELID2, TPM3, DLG1, ETS1,
SPTBN1, MYH9, SLC39A11, OR51B5, GLS2, APP, PRKAG2, AFF4, TMSB4X, CD109, BHLHE40, SMG1, EGFR, SQSTM1, SBF2, AGAP1, AKT3, AUTS2, RND3, HELZ, ATP13A3, SUCO, PTK2, IGFN1, USP34,
OGA, ZNF292, CDH13, RAB7A, MYOF, TAOK1, SPTAN1, ANO6, EEF2, ARHGEF10, ERBIN, COPA, MBNL2, ARFGEF3, ASCC3, DIP2C, JMJD1C, MACF1, MSN, EFNA5, CREB5, PSMD14, MB21D2, HS3ST3A1, UAP1,
SMYD3, NCKAP1, GPC6, CTNNA1, YWHAG, CYLD, DPYSL2, TNKS, FLNB, BACE2, DENND1A, NPM1, PICALM, KLF7, ZC3H11A, CRYBG3, IARS1, DYRK1A, VPS13A, FMNL2, ATXN1, TLE4, ANK2, ANKRD11, FSTL1

Decreased expression (100):
VIM TMSB10 SPARC IGFBP3 GAPDH MT2A PLAT PODXL SERPINE1 FN1 HLA-B AKAP12 PTMA ADAMTS6 S100A6 S100A10 LOX DIRAS3 PRSS23 ABI3BP LMNA COL5A1 SUCNR1 HSPA5 IFITM1
CSTB IFITM3 ZC3HAV1 NDRG1 HLA-C SAMD9 TAGLN2 SLC38A1 MX2 IFIT3 CAVIN1 IFIT2 MARCKS COL1A2 COL8A1 ISG15 RSAD2 KCNQ5 TPT1 RPL35A MYADM FTL LOXL2 S100A11 IFI6
HSPB1 POTEF S100A4 TUBB4B CD99 ZFP36L1 HLA-A LOC112694756 TPM1 COL5A2 OASL LRRC17 DKK1 LGALS1 PKM RIGI CKAP4 FBN1 KRT81 IFIH1 SORBS2 WARS1 GNAS RPLP1 NAV1
SH3KBP1 S100A9 IL7R UBC CALR COL1A1 SERPINE2 MAP1B CUX1 SEMA5A RPL28 CTSB PLAUR PXDN B2M SEC61G H3-3B TPI1 PSMA7 MT1X RPS8 NUCKS1 TNS3 HSP90B1 PFN1
